CPC014 HT29 6H-BRD-U43867373-10.0
Homo sapiens, Enrichr library LINCS L1000 Chem Pert

Set type: genes differentially expressed after treatment with a drug or compound
Resource: https://clue.io/

Up-regulated or higher (57):
- NRP2 (neuropilin 2)
- SORBS3 (sorbin and SH3 domain containing 3)
- SMC1A (structural maintenance of chromosomes 1A)
- IDUA (alpha-L-iduronidase)
- APOBEC3A (apolipoprotein B mRNA editing enzyme catalytic subunit 3A)
- CLN3 (CLN3 lysosomal/endosomal transmembrane protein, battenin)
- NOTCH1 (notch receptor 1)
- PLS1 (plastin 1)
- SPAG7 (sperm associated antigen 7)
- STK10 (serine/threonine kinase 10)
- FAM184A (family with sequence similarity 184 member A)
- C5 (complement C5)
- GABBR1 (gamma-aminobutyric acid type B receptor subunit 1)
- ARID4B (AT-rich interaction domain 4B)
- HUS1 (HUS1 checkpoint clamp component)
- GFPT1 (glutamine--fructose-6-phosphate transaminase 1)
- NPHP4 (nephrocystin 4)
- CCDC144A (coiled-coil domain containing 144A)
- ALDH9A1 (aldehyde dehydrogenase 9 family member A1)
- PROS1 (protein S)
- CAPN10 (calpain 10)
- ASB4 (ankyrin repeat and SOCS box containing 4)
- EBP (EBP cholestenol delta-isomerase)
- EZH1 (enhancer of zeste 1 polycomb repressive complex 2 subunit)
- CASKIN2 (CASK interacting protein 2)
- DNAJC6 (DnaJ heat shock protein family (Hsp40) member C6)
- ADH5 (alcohol dehydrogenase 5 (class III), chi polypeptide)
- MAPKBP1 (mitogen-activated protein kinase binding protein 1)
- DCLK1 (doublecortin like kinase 1)
- BTG3 (BTG anti-proliferation factor 3)
- NUCB2 (nucleobindin 2)
- HSPH1 (heat shock protein family H (Hsp110) member 1)
- CYP1A2 (cytochrome P450 family 1 subfamily A member 2)
- DSG2 (desmoglein 2)
- CBLL1 (Cbl proto-oncogene like 1)
- CDC14A (cell division cycle 14A)
- EIF3A (eukaryotic translation initiation factor 3 subunit A)
- DENR (density regulated re-initiation and release factor)
- TRIM13 (tripartite motif containing 13)
- ANKRD12 (ankyrin repeat domain 12)
- PTGDR (prostaglandin D2 receptor)
- DDB2 (damage specific DNA binding protein 2)
- ITGB5 (integrin subunit beta 5)
- AGFG2 (ArfGAP with FG repeats 2)
- CD81 (CD81 molecule)
- DYNC1LI2 (dynein cytoplasmic 1 light intermediate chain 2)
- IFT81 (intraflagellar transport 81)
- CLCN4 (Cl-/H+ antiporter 4)
- ERG28 (ergosterol biosynthesis 28 homolog)
- ALDH3B1 (aldehyde dehydrogenase 3 family member B1)
- ARID5B (AT-rich interaction domain 5B)
- APOBEC3B (apolipoprotein B mRNA editing enzyme catalytic subunit 3B)
- ATP6V0E1 (ATPase H+ transporting V0 subunit e1)
- DTL (denticleless E3 ubiquitin protein ligase adapter)
- CLEC4A (C-type lectin domain family 4 member A)
- CCND2 (cyclin D2)
- EP300 (EP300 lysine acetyltransferase)

Down-regulated or lower (68):
CENPS CTTN MRPL19 CDC42EP2 DDX31 ASMT EHMT1 AURKA EXTL3 GAD1 YJU2 APOBR DOC2B ALX3 GRN DDIT4 FOLR1 CDC40 CARMIL1 AIP ATP2B3 AQP1 COBLL1 FAM149B1 CCL5
CA4 ATP2C1 TNIP1 HLA-DRA FAM153A BCLAF1 PRPF18 BAHCC1 CCNF COA3 EDA CCNB1 URI1 HDAC6 GABRE CHMP1B FGF5 SH3BP5 APEH NOS3 AMACR DPP6 GNA11 GRM2 BHLHE40
EED IMPG1 NALF1 AGFG2 HGFAC FKBP4 NPR2 ABCA6 DLEC1 HNRNPAB ARHGAP35 H2BC8 AKR1B1 SMNDC1 LPGAT1 GART GOSR1 NRAS
